# Pemigatinib_SNU-423

Organism: Homo sapiens
Source: Harmonizome dataset Tahoe Therapeutics Tahoe 100M Perturbation Atlas
Set type: drug perturbation
Association: gene-drug perturbation associations by differential expression of gene following drug perturbation
Measurement: gene expression by RNA-seq

Pemigatinib perturbation in SNU-423 cell line (Tahoe Therapeutics)

Increased expression (100):
IQCJ-SCHIP1, PDE10A, GPC6, HDAC9, VCL, ZSWIM6, TRIO, MAGI2, VCAN, RAB7A, NEDD4L, ANKRD1, TENT5A, TMEM132D, FNIP1, RHOBTB3, HIVEP2, GAPDH, GRIN2A, CDH13, HSP90AA1, FMN1, NHS, BACE2, FER,
SYNJ2, PRELID2, DTNA, GPHN, GPR176, ERBIN, ETS1, KCNMA1, ADAMTS14, CDKAL1, PALLD, EGR1, ABL2, ELL2, WWOX, MORF4L2, RPS6KA2, PPARD, PCLO, FRMD4A, GLS2, CTBP2, IRS2, HOMER1, SYNE1,
HNRNPC, BCKDHB, MYOF, CPEB4, KLHL29, FHIT, IARS1, FOSB, KIAA1217, LPP, ALCAM, CRY1, TUSC3, ANO6, ABI3BP, HKDC1, PDLIM5, RFX3, ATXN1, MCTP1, ZC3H12B, CTNNA1, SLIT3, RUNX1, RPS6,
UBE2H, PRKN, TENM2, VPS13B, DUSP10, NRXN3, LYST, ESYT2, NFATC2, ADGRB3, LSAMP, SPOCK1, CCNL1, ARB2A, ASPH, CORO1C, RFX2, ZBTB38, SLC35F3, FNDC3A, IER3, PCDH7, TRAM2, SFRP1, EPHA5

Decreased expression (100):
VIM, TPT1, EEF2, PTMA, HLA-E, TOP2A, MYH9, AKAP12, HLA-B, CD44, NAMPT, CENPF, GLIS3, ABCA1, PGK1, MT2A, OGA, ARL6IP1, AHNAK, WSB1, ANLN, STC1, HSP90AB1, RAI14, HSP90B1,
MARCKS, ATRX, VEGFA, THBS1, PABPC1, CSDE1, KIF4A, NAP1L1, TPM4, SBF2, UBC, ZCCHC7, NUCKS1, HIF1A, TMSB4X, ENO1, RBPJ, CKAP5, WDFY1, MMP12, TANC2, DLG1, PTK2, NFAT5, ZNF292,
SMC4, RPS3, NDRG1, FLNB, ZMYND8, HMGA2, RERE, NPEPPS, TAPBP, CNOT2, KMT2E, FOXP1, HMGA1, RPS27A, NRIP1, TMSB10, DDX17, APP, RPL36A, IGFBP3, SEPTIN7, RAI1, RPL31, TPX2, LDHA,
PCBP2, RPL27A, TFPI, DIAPH3, EEF1G, HLA-A, ASPM, DCBLD2, SLC38A1, TOX2, NPM1, TPR, ZFAND3, KHDRBS1, SDC4, RTN4, SET, RBMX, TMEM123, ACTG1, RICTOR, AFDN, ASXL1, ENO2, RPL9
